Organism: Homo sapiens
Source: CM4AI KOLF21J CRISPRi Gene Perturbation Atlas, Harmonizome

Up-regulated genes (203):
ACADL, AFF3, AGTPBP1, AKR1C2, ALG10B, ALOX12B, AMBP, AMD1, ANGPT4, APH1A, ARR3, ASB5, ATP6V0D2, AZGP1, BLVRA, BSPH1, BSX, C11orf16, C20orf144, C20orf202, C2CD4A, C7, CACFD1, CAPN9, CCDC116,
CCDC142, CCDC38, CCR3, CD8B, CDH10, CDKL5, CFAP99, CHMP5, CHRNB3, CHST5, CLCNKB, CLNK, CORO6, COX8C, CRKL, CRYGB, CSMD3, CSNK2A3, CXCR2, CYP2D6, CYYR1, DAP, DAPL1, DHCR24, DHH,
DHX33, DNAJC22, EBLN1, ELF4, ENDOU, ENOPH1, EPHB3, EQTN, ERVFRD-1, ERVW-1, ESPNL, EXOC3L4, EYA3, FAM161B, FAM177A1, FCGRT, FGF17, FNDC1, FRK, GAPDHS, GFI1B, GNG8, GOLGA6A, GPR82, H3-5,
HAUS4, HCLS1, HLA-DQB2, HLX, HMGB2, HS3ST1, IGSF8, IL22RA1, INPP5A, ISLR, IZUMO1, IZUMO3, KCNK2, KCNK3, KIF15, KLF2, KLHL36, KRT80, LEF1, LIPH, LMOD3, LPAR1, LPO, LRRC38, LRRC43,
LSM11, LYPD5, MAG, MDFIC2, MEIS2, MEPE, MFAP5, MGRN1, MPL, MRPL47, MRPL9, MS4A14, MTMR3, MUC20, NKX6-1, NLRP5, NMUR1, NPPA, NUPR1, NUTM2F, OLAH, OR6A2, OR8H1, OR9H1, OTX1,
OVGP1, P2RX1, PABPC1L2A, PAPOLA, PAX7, PCDHA2, PCDHGA11, PDF, PDILT, PDK1, PLEK2, PLET1, PLGLB2, PLXNB2, PPP1R3A, PRG4, PTGS2, PTPRJ, RAP2A, RHCG, RIPPLY3, RMND5A, RNF17, ROPN1L, RP2,
RPA4, RPS6KA1, RTN4RL1, S100A12, SAA4, SAMD9, SERPINB3, SERPINB7, SERPINI2, SHD, SHE, SLC17A6, SLC30A2, SLC6A4, SLFN14, SMIM41, SPACA9, SPAG8, SPAM1, SPMIP11, SSTR1, SSUH2, STK39, SURF1, SYTL5,
TCF21, TFE3, THNSL2, TICAM1, TMEM132D, TMEM161A, TMEM41B, TOR1A, TOR1AIP1, TRUB2, TSPAN1, TSR1, TTC29, UAP1L1, UBE2L5, UCK2, UCP3, UGT2B17, VSX2, XRRA1, ZC3H6, ZDHHC2, ZMYND10, ZNF366, ZNF396,
ZNF503, ZNF521, ZNF598

Silenced gene: C1QTNF6
